Organism: Homo sapiens
Source: Harmonizome dataset Tahoe Therapeutics Tahoe 100M Perturbation Atlas
Set type: drug perturbation
Association: gene-drug perturbation associations by differential expression of gene following drug perturbation
Measurement: gene expression by RNA-seq

Increased expression (100):
HSP90B1 FN1 FAM13A CXCL8 FNDC3B TRIO ELL2 PABPC1 HSP90AB1 ERRFI1 P4HA1 HSPA5 ERO1A P4HB SLC2A3 CANX RBPJ APBB2 HELZ KCNMA1 ZNF292 PGK1 CDH13 PLOD2 PDE10A
SPAG9 USP3 JARID2 GRB10 PDIA3 LDHA HILPDA BCAT1 PTK2 SERPINE1 IGFBP3 UBR5 PDIA6 FOSB DTNA NAMPT ASPH RUNX1 KHDRBS3 UBA6 COL5A1 COL6A3 RLF QKI ATP13A3
NUP58 ADM PSMD14 MYO1B DST CTNNA1 SEC24A KMT2E INSIG2 HIVEP2 GBE1 CD109 HOOK2 PCBP2 RNF24 MYH9 ADAM9 SIPA1L3 RERE RNF145 DYRK1A FLNB ANKRD11 SPOCK1 MYO10
ANXA2 WDR45B COPA CALR RYBP SPARC NGLY1 ENO1 CADM1 TFRC UGCG SETD5 HUWE1 COL7A1 ITGB1 ZFAND3 PTPN14 COL6A2 JUN UACA PKM TAC4 OGA RNMT TFG

Decreased expression (100):
GAPDH MT2A TMSB10 CD44 HMGA2 TPT1 TIMP1 DCBLD2 VIM RFX8 RPLP1 RPS19 EGR1 RPL35A RPL23 RPLP2 ACTG1 RPS8 RPL19 FTL MYL12A RPL9 MT1X EIF1 RPL32
RPL12 DUSP6 CAVIN1 NECTIN2 RPS16 RPL34 RPS24 RPS21 HSP90AA1 OSMR EGFR RPL37A ID1 GLIS3 PTMA RPS29 RPL30 RRBP1 RPL38 ITGA3 RPL37 RPS13 ZBTB20 ITGA2 SLC25A37
RPL7A MYL12B S100A9 MT1E SPRED2 VCL RPL11 LGALS1 RPL36 HNRNPH1 H3-3B RPL28 TUBB4B RPL36A TBCA RPL35 MAGI2 RPL27 RPS27A RPS3 TUBB6 SPRY4 ACTN4 GNAI2 PHC2
RPS10 RPL8 RASSF8 TUBB ENO2 KLF6 SH3BGRL3 RPS6 PLAUR ARPC2 SGO2 UQCRB UBB BCAS3 ANGPTL4 NAV1 RPL31 EEF1D SLF2 SEC22A RPS27 SERF2 RPS15 MKNK2 ZC3H12B

Gene set: Sivelestat (sodium tetrahydrate)_HOP62
Sivelestat (sodium tetrahydrate) perturbation in HOP62 cell line (Tahoe Therapeutics)
